Organism: Homo sapiens
Source: Harmonizome dataset DeepCoverMOA Drug Mechanisms of Action
Set type: drug perturbation
Association: gene-small molecule associations by differential expression of gene following small molecule perturbation
Measurement: protein expression by mass spectrometry

High expression (100):
RFLNB, RGS12, SGSH, CCDC14, FAM13A, KLHL18, LZTS1, OGG1, FNIP1, CFAP410, DXO, ADCY9, PLEKHJ1, LMCD1, PXMP2, NXT2, C12orf60, TNKS, NPHP4, TPST2, FBXL8, MRFAP1, FAM193A, DTX3L, R3HCC1L,
ARHGEF10L, TYRO3, TCF7, RBAK, KDM2B, POLE3, THEM4, ZNF410, AKR1C3, UCHL5, IFFO1, H1-2, RWDD1, PXYLP1, CHTF8, POLR1D, RPGRIP1L, UROS, TEPSIN, CHST12, SEMA4B, TAF9B, MTFR2, TMPO, DEPDC7,
FAU, RCBTB1, PCNX3, GTF2IRD1, PTPRB, CCNB1, AURKB, PRRX2, KCTD20, FOXRED2, TFAP4, AURKAIP1, NOVA2, RELB, TEDC2, SNX29, ATXN1L, HSPBAP1, VMA22, CEP55, PUM1, KLHDC2, MIIP, TTC39A, TTC39B,
CENPE, KLHL22, ZIC2, CRADD, H1-5, NFYB, POC1A, PIMREG, DYNLT2B, GATD1, AMACR, ZC3H10, AZI2, BCDIN3D, RPL26L1, RNF138, KATNIP, RCAN1, RNF146, AXL, PHLPP2, EPB41L5, RHOBTB3, MAPKAPK5, SATB1

Low expression (100):
- AZGP1 (alpha-2-glycoprotein 1, zinc-binding)
- SBSN (suprabasin)
- APOBEC3G (apolipoprotein B mRNA editing enzyme catalytic subunit 3G)
- ATP9A (ATPase phospholipid transporting 9A)
- FGFR1 (fibroblast growth factor receptor 1)
- PDE5A (phosphodiesterase 5A)
- SASH1 (SAM and SH3 domain containing 1)
- YAP1 (Yes1 associated transcriptional regulator)
- VPS37C (VPS37C subunit of ESCRT-I)
- TMEM184C (transmembrane protein 184C)
- ADGRF1 (adhesion G protein-coupled receptor F1)
- KBTBD8 (kelch repeat and BTB domain containing 8)
- CASP4 (caspase 4)
- CIC (capicua transcriptional repressor)
- KIAA1958 (KIAA1958)
- SCYL3 (SCY1 like pseudokinase 3)
- KLK6 (kallikrein related peptidase 6)
- PCBD2 (pterin-4 alpha-carbinolamine dehydratase 2)
- KMT2B (lysine methyltransferase 2B)
- IGFBP6 (insulin like growth factor binding protein 6)
- VWDE (von Willebrand factor D and EGF domains)
- SPSB3 (splA/ryanodine receptor domain and SOCS box containing 3)
- ADIRF (adipogenesis regulatory factor)
- ABHD3 (abhydrolase domain containing 3, phospholipase)
- SPRTN (SprT-like N-terminal domain)
- ZNF777 (zinc finger protein 777)
- FRK (fyn related Src family tyrosine kinase)
- ARL16 (ARF like GTPase 16)
- TLL2 (tolloid like 2)
- RAD51B (RAD51 paralog B)
- NEBL (nebulette)
- GDF15 (growth differentiation factor 15)
- FAM110C (family with sequence similarity 110 member C)
- MAPK12 (mitogen-activated protein kinase 12)
- CCDC57 (coiled-coil domain containing 57)
- RELCH (RAB11 binding and LisH domain, coiled-coil and HEAT repeat containing)
- RGL3 (ral guanine nucleotide dissociation stimulator like 3)
- TBC1D25 (TBC1 domain family member 25)
- PCTP (phosphatidylcholine transfer protein)
- UNC13A (unc-13 homolog A)
- ANAPC11 (anaphase promoting complex subunit 11)
- TECPR1 (tectonin beta-propeller repeat containing 1)
- UBE2E2 (ubiquitin conjugating enzyme E2 E2)
- PGBD1 (piggyBac transposable element derived 1)
- CLGN (calmegin)
- ERC2 (ELKS/RAB6-interacting/CAST family member 2)
- ACTN4 (actinin alpha 4)
- TIMM8A (translocase of inner mitochondrial membrane 8A)
- CDC37L1 (cell division cycle 37 like 1, HSP90 cochaperone)
- ICOSLG (inducible T cell costimulator ligand)
- TMC4 (transmembrane channel like 4)
- IGFN1 (immunoglobulin like and fibronectin type III domain containing 1)
- ATL1 (atlastin GTPase 1)
- BDH2 (3-hydroxybutyrate dehydrogenase 2)
- WDR83 (WD repeat domain 83)
- LRFN1 (leucine rich repeat and fibronectin type III domain containing 1)
- FTL (ferritin light chain)
- CCDC66 (coiled-coil domain containing 66)
- NDUFA3 (NADH:ubiquinone oxidoreductase subunit A3)
- PHAF1 (phagophore assembly factor 1)
- TMOD2 (tropomodulin 2)
- CCNY (cyclin Y)
- SYK (spleen associated tyrosine kinase)
- KDELR1 (KDEL endoplasmic reticulum protein retention receptor 1)
- FMNL1 (formin like 1)
- ABL2 (ABL proto-oncogene 2, non-receptor tyrosine kinase)
- ZSCAN5A (zinc finger and SCAN domain containing 5A)
- CA8 (carbonic anhydrase 8 (inactive))
- SESN2 (sestrin 2)
- ALDH1A1 (aldehyde dehydrogenase 1 family member A1)
- MEGF8 (multiple EGF like domains 8)
- E2F2 (E2F transcription factor 2)
- LMBRD1 (LMBR1 domain containing 1)
- PPM1H (protein phosphatase, Mg2+/Mn2+ dependent 1H)
- SIAH1 (siah E3 ubiquitin protein ligase 1)
- FAM3A (FAM3 metabolism regulating signaling molecule A)
- SDHAF4 (succinate dehydrogenase complex assembly factor 4)
- PTRHD1 (peptidyl-tRNA hydrolase domain containing 1)
- PLIN2 (perilipin 2)
- ALDH3B1 (aldehyde dehydrogenase 3 family member B1)
- PDGFRL (platelet derived growth factor receptor like)
- TMSB10 (thymosin beta 10)
- EWSR1 (EWS RNA binding protein 1)
- PIGW (phosphatidylinositol glycan anchor biosynthesis class W)
- TCP11L2 (t-complex 11 like 2)
- PIP (prolactin induced protein)
- METTL9 (methyltransferase 9, His-X-His N1(pi)-histidine)
- NECTIN2 (nectin cell adhesion molecule 2)
- CD82 (CD82 molecule)
- MINDY4 (MINDY lysine 48 deubiquitinase 4)
- DNAH1 (dynein axonemal heavy chain 1)
- ASXL2 (ASXL transcriptional regulator 2)
- FHIT (fragile histidine triad diadenosine triphosphatase)
- C18orf32 (chromosome 18 open reading frame 32)
- PRKRIP1 (PRKR interacting protein 1)
- ALDH1A3 (aldehyde dehydrogenase 1 family member A3)
- RNF149 (ring finger protein 149)
- COL7A1 (collagen type VII alpha 1 chain)
- BORA (BORA aurora kinase A activator)
- DHRSX (dehydrogenase/reductase X-linked)

Gene list: a-Naphthoflavone
Link: https://pubchem.ncbi.nlm.nih.gov/compound/11790
